Gene list: Genes Down-Regulated In Myotonic Dystrophy 2 Markers In Human Quadriceps Muscles GSE47968
Species: Homo sapiens
Database: Enrichr library HDSigDB Human 2021
Study: GSE47968
Set type: gene signatures collected for Huntington's disease research
Resource: https://www.hdinhd.org/

Genes (813):
ABCB8, ABCC6, ABCF2, ABCF2-H2BK1, ABHD12, ACACB, ACAP3, ACKR2, ACSL6, ACTG1, ACTR1B, ACVR2A, ADAMTS13, ADAMTS6, ADPRS, ADSS1, AGPAT1, AIMP1, AKR7A2, AKR7A3, AKR7L, ALDH3A2, ALK, AMPH, ANK1,
ANKIB1, ANO10, AP1S2, AP3D1, AP5B1, APBB1, APOE, AREG, ARFGAP2, ARHGEF11, ARHGEF12, ARHGEF18, ARHGEF2, ARHGEF33, ARHGEF4, ARL8B, ARMC12, ARMC8, ARMH3, ARMH4, ARPC1B, AS3MT, ATAD2, ATF4, ATG7,
ATP11B, ATP2C2, ATP5F1E, ATP5F1EP2, ATP6V1B2, AUP1, BAD, BCL11A, BECN1, BLVRB, BNIP5, BPIFB6, BRINP2, BTBD2, BTNL9, C2CD4B, C4A, C4B, C4B_2, CA6, CACNA1S, CACNA2D4, CACNG1, CAD, CALCA,
CAMK2B, CAMKV, CARD14, CASKIN1, CATIP, CCDC13, CCDC40, CCNQ, CCSAP, CCT4, CCT7, CD8A, CD99, CDH23, CDHR2, CDK11A, CDK11B, CDNF, CEP170B, CEP72, CEP85, CFAP20DC, CFAP74, CHCHD4, CHDH,
CHRD, CHRDL1, CHTF8, CIART, CIMIP2B, CIZ1, CLCN1, CLEC1A, CLIP2, CLK1, CNBP, CNGA2, CNN3, CNPPD1, CNRIP1, COA8, COL2A1, COPS5, CORO7, COX5A, COX6A2, COX8A, CPN2, CPNE4, CPNE6,
CPT2, CRELD2, CROCC2, CSF1R, CSMD2, CT47A1, CT47A10, CT47A11, CT47A12, CT47A2, CT47A3, CT47A4, CT47A5, CT47A6, CT47A7, CT47A8, CT47A9, CT47B1, CT47C1, CTDSP1, CTDSPL, CTSC, CUL2, CUL9, CXCL1,
CXCL2, CXCL3, CXCR3, CYB561A3, CYP20A1, CYP4A11, CYP4A22, CYP4V2, CYSRT1, DAND5, DAPK2, DAXX, DCDC2C, DCST2, DCTPP1, DDIT4, DEAF1, DEPTOR, DERPC, DES, DGKI, DHPS, DLG1, DMRTC2, DNAH6,
DNAJB14, DNAJB6, DNASE2B, DNM2, DOC2A, DOCK3, DOK7, DRAXIN, DTNB, DTX1, DUSP13B, DVL1, DVL1P1, DZIP1L, EDN2, EEF1B2, EEF2, EFCC1, EIF2B4, EIF2D, EIF3B, EIF3C, EIF3CL, EIF3H, ELAVL1,
ELAVL3, EMD, ENO2, ENPP6, EPB41L5, EPHX4, EPM2A, ERAP1, ETDA, ETDB, ETDC, EXOC3, EXOSC4, F12, F2RL1, FAAH, FAM114A1, FAM181B, FAM221A, FAM89B, FASLG, FASTK, FBXO33, FBXO41, FBXO44,
FBXO5, FBXO6, FBXW5, FER1L4, FEZF2, FGFR3, FHAD1, FHL3, FHOD1, FKBP1A, FKBP1C, FOXL2, FOXN4, FOXP4, FTH1, FUCA2, FYB2, FZD8, GABRB3, GAL3ST4, GATA6, GATM, GBP1, GBP2, GBP3,
GDNF, GFAP, GFRA1, GIMAP5, GIPR, GLYCTK, GMIP, GML, GNAT1, GNB4, GNL1, GON4L, GOT1L1, GPBAR1, GPCPD1, GPR135, GPR157, GPR3, GPRIN1, GRAMD4, GRK2, GRSF1, GSE1, GSTP1, GTF3A,
GUF1, GUK1, H1-10, H3-3A, H3-5, HAND2, HAX1, HBEGF, HCLS1, HDDC2, HDGFL1, HDGFL3, HECTD3, HES3, HES5, HFM1, HHATL, HJURP, HMGN3, HOTAIR, HOXA10, HOXD3, HP1BP3, IDH2, IFITM5,
IFNLR1, IFRD2, IFT122, IFT52, IFT57, IGHG1, IGHG2, IGHG3, IGHG4, IGHM, IGHV3-13, IGHV3-20, IGHV3-21, IGHV3-23, IGHV3-30, IGHV3-30-3, IGHV3-30-5, IGHV3-33, IGHV3-43, IGHV3-53, IGHV3-64, IGHV3-64D, IGHV3-66, IGHV3-74, IGHV3-9,
IGHV3OR16-10, IGHV3OR16-8, IGSF21, IL17RD, IL22RA1, IMPDH1, IMPDH2, INPP5J, INTS11, IPO13, IQSEC1, ISCU, JAK1, JAK3, JAKMIP2, JTB, KANK4, KAZN, KBTBD11, KBTBD7, KCNH2, KCNIP1, KCNN2, KCNN4, KCNQ5,
KCP, KDF1, KDM6B, KGD4, KHDRBS2, KIF1A, KIF26B, KIF9, KIR2DL1, KIR2DL2, KIR2DL3, KIR2DL4, KIR2DL5A, KIR2DL5B, KIR2DP1, KIR2DS1, KIR2DS2, KIR2DS3, KIR2DS4, KIR2DS5, KIR3DL1, KIR3DL2, KIR3DL3, KIR3DP1, KIR3DS1,
KLC2, KLF13, KLHL29, KLK4, KMT2C, KRT40, KRT71, KRTAP1-1, KRTAP1-3, KRTAP1-4, KRTAP1-5, KRTAP2-1, KRTAP2-2, KRTAP2-3, KRTAP2-4, LAMA5, LIM2, LINC-PINT, LMX1A, LNX1, LPCAT1, LRCH3, LRIG1, LRP11, LRRC20,
LRRC34, LRRC59, LRTOMT, LSM1, LSR, LSS, LY6L, MAD1L1, MAN1C1, MAN2A2, MANEAL, MAP3K12, MAP3K5, MAP6D1, MAPK12, MARVELD1, MASP1, MAT1A, MBP, MCM4, MCRIP2, MDH1, ME3, MEF2D, MEIS1,
MELTF, METTL22, METTL6, MFF, MFSD1, MICALL2, MIGA1, MIR9-2HG, MME, MOCS1, MOGAT1, MPPED2, MROH2A, MROH6, MRPL37, MRTO4, MSANTD3-TMEFF1, MSI1, MST1, MST1L, MTMR7, MTO1, MUC4, MX1, MX2,
MXD3, MXD4, MYH14, MYO15A, MYO7B, MYT1L, NAA11, NAE1, NDFIP1, NDUFB4, NDUFS7, NECAB1, NECAB2, NECTIN1, NEFH, NELFA, NKD2, NLRX1, NME9, NMNAT3, NOL10, NOMO1, NOMO2, NOMO3, NPSR1,
NR2F1, NR5A2, NRDC, NREP, NT5C1B, NT5C1B-RDH14, NT5DC2, NUBP2, NUDCD3, NUDT3, NUP210L, NXPH1, OBSCN, OCSTAMP, OPLAH, OSBPL9, OTOP2, OTOS, OTUD1, P4HB, PACSIN1, PALD1, PAM16, PAPOLG, PAPSS1,
PAX4, PCDHA3, PCGF1, PCNX2, PCP2, PDAP1, PDE4D, PDLIM2, PDLIM7, PEX10, PFN2, PGP, PHF10, PHKG2, PHYH, PI4K2B, PIGH, PIP4P2, PKD1L1, PKDCC, PKM, PKP1, PLA2G12A, PLA2G4F, PLEC,
PLEKHG5, PLIN4, PLPP1, PLPPR2, PNMA8B, PNPLA7, PNRC1, POLG, POU4F2, POU5F2, PPIL3, PPM1J, PPP1R35, PPP1R37, PREP, PROB1, PRR18, PRR23A, PRR23B, PRR23C, PRRC2A, PRRT4, PRSS42P, PSMF1, PSTPIP2,
PTH1R, PTN, PTPN18, PTPRN2, QARS1, R3HCC1, RAB24, RAB3B, RAF1, RAI2, RALGDS, RAMP1, RARG, RASA4, RASA4B, RASAL1, RBM3, RCC1, RCE1, RFNG, RGS4, RHOC, RHOD, RIOK3, RNF126,
RNF130, RNF14, RNF150, RNF19B, RNF2, RNPS1, RPL3L, RRP15, RUFY3, RUNX3, RWDD1, S100A9, SACK1G, SAMD4A, SC5D, SCAF8, SCARF2, SCN1B, SCN8A, SDHD, SELENON, SEMA4D, SEPTIN7, SGCZ, SGF29,
SGTA, SH2D1B, SH3TC1, SHE, SHISA7, SIL1, SIMC1, SIRT2, SKOR1, SLC12A5, SLC13A3, SLC1A7, SLC25A38, SLC26A6, SLC27A1, SLC2A4, SLC2A8, SLC30A3, SLC35E2A, SLC35E2B, SLC38A1, SLC38A3, SLC49A3, SLC4A4, SLC6A11,
SLC7A2, SLC9A3, SMARCA4, SMARCE1, SMIM13, SMIM14, SOX11, SOX4, SPATA3, SPATA45, SPCS1, SPEG, SPIN1, SPNS1, SPON2, SRGAP3, SSH1, SSPOP, SSR2, SSX1, SSX2, SSX2B, SSX3, SSX4, SSX4B,
SSX5, SSX6P, SSX7, SSX8P, SSX9P, ST3GAL3, ST6GALNAC5, STAU2, STIM2, STK10, STK11IP, SUGCT, SVIP, SYN1, SYPL1, SYPL2, SYT14, SYTL5, TACSTD2, TAMALIN, TBC1D1, TBX2, TBX20, TCTN1, TCTN3,
TDRD5, TENT4A, TFCP2L1, THEM6, THNSL2, THRB, TINAGL1, TLCD5, TMEFF1, TMEM120A, TMEM131, TMEM135, TMEM143, TMEM158, TMEM176B, TMEM201, TMEM25, TMEM250, TMEM267, TMEM269, TMEM37, TMEM47, TMEM50A, TMEM89, TMPRSS12,
TMPRSS9, TMTC1, TNFRSF9, TNIP2, TNRC6B, TNS3, TOMT, TOR1AIP1, TPST2, TRAIP, TRAV30, TRAV34, TRIL, TRIM44, TRIM47, TRIP13, TRPC2, TSC22D1, TSPAN12, TSPOAP1, TSPYL4, TTBK1, TXNL4A, TYMS, UBA1,
UBE2I, UBE2M, UBE2U, UBL4A, UBR3, UCP3, UFSP2, ULBP1, ULBP2, ULBP3, UNC5B, UNC80, UPK2, UPK3A, UPK3B, USF2, USP17L1, USP17L10, USP17L11, USP17L12, USP17L13, USP17L15, USP17L17, USP17L18, USP17L19,
USP17L2, USP17L20, USP17L21, USP17L22, USP17L24, USP17L25, USP17L26, USP17L27, USP17L28, USP17L29, USP17L3, USP17L30, USP17L4, USP17L5, USP17L6P, USP17L7, USP17L8, VDAC3, VEGFA, VGLL4, VIM, VIPR2, VSIG10, VWA5B2, WASH2P,
WASH3P, WASH4P, WASH6P, WASHC1, WDPCP, WDR64, WDR86, WHRN, WIZ, WLS, WNT6, XDH, XKR9, YY1AP1, ZAN, ZBED4, ZBTB49, ZBTB7A, ZCRB1, ZDHHC23, ZDHHC4, ZFAND3, ZFYVE19, ZIC2, ZMIZ2,
ZNF202, ZNF276, ZNF282, ZNF358, ZNF516, ZNF579, ZNF608, ZNF746, ZNF764, ZNF777, ZNF800, ZNRD2, ZZEF1
